Organism: Homo sapiens
Source: Harmonizome dataset LINCS L1000 CMAP Chemical Perturbation Consensus Signatures
Set type: small molecule perturbation
Association: gene-small molecule associations by differential expression of gene following small molecule perturbation
Measurement: gene expression by L1000 assay

Increased expression (274):
RPS23, RPL23A, RPS18, RPL41, RPL32, YIF1B, SLC66A3, RPL30, TNFAIP1, RPL31, RPL7A, RPL21, RPS10, RAB21, APBB3, NUDT2, RPL9, GPR161, TRAPPC10, SEPTIN8, MYCNOS, RPL27, ATF7IP2, RPS15A, SERPINA6,
ATXN1, SIN3B, CRTC1, CHRNA6, IFT74, CASP6, RPS4X, CLEC16A, IL13RA1, RPS27, PALMD, RPS14, RPL39, ZNF839, PITPNA, TDP1, LARGE1, TTPAL, JPT2, RBM34, FMR1, AP3B1, SLC35E1, MTHFSD, PDIA5,
INVS, SEC61A2, MPHOSPH8, GPR173, TAF6L, RPS15, CRYZL1, UPF3B, TCTN1, STRA6, EPM2A, REV1, FTO, CRYBG3, DAPK1, ABI2, ELK4, USP6NL, RPLP0, RPS27A, PLXNA3, RPS2, OR12D2, PCDHA5, RPS13,
SLC35E2B, TREML2, RPLP1, SMARCC1, TMEM164, RPS24, ZNF770, SLC26A2, TCF3, CDK2, OR7A10, ARID3A, TIAM2, HERC2, PGAP1, PAEP, PMS1, PEX2, NAAA, CHST5, GDPD2, SLC6A2, ZFC3H1, ZSWIM1, ADPRH,
ANKRD26, P2RX4, SFTPA2, ATXN2, DHX58, PRDM4, IL18BP, HIBCH, MON2, ITSN1, PSME3IP1, NOD2, NAT2, CEACAM4, HOXA11, C1GALT1C1, MDFIC, R3HDM2, ZNF609, SH3GL3, TMPRSS4, DDN, SCAND2P, PHKB, MCTP2,
MTR, SRCAP, PCDHGB5, USP25, HPGD, TACO1, FKTN, ZNF8, PLEKHA1, MTNAP1, RPL37A, SIK2, CNOT6, POLG2, RUFY2, ERC2, GPR15, AQP7, RPS3A, TTC23, JADE3, LINC01260, NBR2, LIG3, TLK1,
KRCC1, CD80, FAM222B, VPS54, PCNT, PLEKHA8P1, ARID5B, PIGZ, OPRK1, HEATR1, CYB5R2, LRPAP1, STK38L, GALT, LPCAT3, SOS1, MRPS31, CCL1, FKBP15, RPL27A, TM2D3, HDAC11, PTPN3, CEP170B, SMAD6,
MYO1E, PI4K2A, ERC1, PRODH, ZC3H13, MECOM, PLCE1, ARHGEF15, SERINC5, TRIM38, PRDM13, SLC9A6, C3orf36, TGIF2, HELLS, SLC39A8, PCGF3, TMEM94, CUX1, IFT38, CRYBG1, RPL6, CIDEC, RGS20, ARAP2,
TRIM22, ARFGEF1, ACSF2, TP53TG1, LAMA3, IER3IP1, CTPS2, PSMD7, MYRF, PAIP2B, RTF1, ZBTB39, TET3, C10orf95, DCAF6, AOPEP, MLYCD, GDPD3, FANCE, EEF1B2, EDRF1, MXD4, EXOC2, HADHA, CBR3,
WNT10B, TPSG1, HIVEP1, FSCN1, QPCTL, ZNF133, PLCL2, LOXL3, TPGS2, NTSR2, KDM4B, CYP46A1, EML1, SLC31A2, PDE8A, SERPINA1, LYRM9, WBP4, MGAT3, TST, SAMD4B, INF2, CCL22, RDH5, DUSP11,
SMPD3, AKAP11, ABCG1, RBM6, MYO1D, NOS3, TMCC1, CEP55, SIPA1L1, IL2RA, OR3A3, STX17, CENPO, NKX2-1, QKI, HINT1, ELAC2, MTM1, DOCK4, PDZD2, NCBP1, RFX5, GCC2, RPL17

Decreased expression (313):
TBC1D29P, NME1, CNGB3, GPR18, LINC00588, MMP27, ULBP1, NAA50, LASP1, TPM1, S100A7, PTTG3P, CD68, TECTA, H2AX, SHQ1, CROCCP3, LDLRAD4, CCL21, RAG2, KLF2, LATS1, COL8A2, MARCKSL1, ARPC1B,
SLC45A2, SEPTIN9, RAB1B, RERGL, MYOC, EIF2B1, U2AF2, PRSS8, PCDH12, DLGAP5, FBXO4, UTP20, FAM76A, CFAP68, TEX41, TRPM2, COX8A, LDHC, TRIM3, ASCL3, LMAN1L, ACTG2, AMELY, HS3ST3B1, SPHK1,
GSC2, ZNF257, ARG2, PARL, GSR, IL24, TCP10L, PPP2CB, HADHB, MAGEC3, RRAGB, GLRA1, LINC00339, DALRD3, CD5L, RUNX2, SEC14L3, APAF1, SNRPF, HCRTR2, MRPL12, TRPC5, CTNNA3, TRPC3, KDELR2,
PCDH11X, CSRP2, SDC1, RNPS1, SLC25A36, TMEM147, CNOT9, CPSF4, UBA2, NMU, KRTAP4-7, BMPR1B, FBXO7, KCNH1, SRSF3, MRPL44, TMC7, HNRNPL, PRDM8, S100A8, PAK2, GALR1, TSPAN4, KEL, TRIT1,
GRM8, ZIC4, ELOA2, GPN1, BTC, CRCP, NID2, ST8SIA3, FRS3, ARPC4, COPS7B, FBXW10B, TIMP3, TOP2A, PACC1, AMELX, MILR1, SNRNP40, GMPR2, GSK3B, EFNA2, PPP4R2, USP48, YRDC, ARMCX1,
ATG10, POU1F1, CCNB1IP1, C1QTNF1, MYT1, PPP1CA, SLC7A5, ECSIT, M6PR, HCN2, TMCO1, TFAP2B, PRKAA2, ACTC1, PSME3, CCL16, BMP8B, MBNL1, NPVF, DLG2, ONECUT2, LINC00652, DNAJC28, PTTG1, OR7C1,
USF2, IFNA1, UBE2NL, CLCN5, COL4A1, GABRB3, TPD52L2, POU2F3, CSN1S1, KAZN, TAS2R9, TMEM209, CPNE1, MAK16, TRPM1, HLA-F-AS1, ADM, CSN3, MCM3, RNLS, ITM2B, PYCR1, SUMO4, HHIPL2, FN3KRP,
MAPK6, MGST2, TRMT112, PLPBP, GNB1, PDE5A, GABRA3, TLX1, PLAUR, CISD1, UNC5C, VAMP3, POU3F4, GAL, KIF4A, UBB, TEAD1, SLC4A1, WDR70, ANXA2, MNDA, HTR5A, EPHA2, TRMT5, MMP9,
GSPT1, FGFR4, CMKLR2, RTN3, P2RY13, TUBA4A, TUBB2A, GHRHR, CRTAM, DDX4, WDR45B, KCNK3, PPT1, KRT12, HES2, MLANA, H1-0, TOP3A, CADM4, GRM7, C1GALT1, NPC2, IL1RN, SERPINB1, SH3BGRL3,
LAG3, S100A9, DNAJC9, PPIE, GLB1L, EPHX2, CD33, UGCG, H2AZ1, FPR1, FRMPD4, STMN1, PEF1, MYH3, PMF1, EMC1, HMGN2, MRGBP, LUZP2, PLA2G4C, HRH4, FBL, HDAC1, LOC100130331, ARPC1A,
ATP13A3, COX6A1, B4GALT3, TRAT1, ERN1, VASH1, FXYD6, NPPB, CAPZB, SCGB1D1, POU4F2, SERTAD3, SERBP1, AGPAT1, SNRPN, GP6, ATP6V1A, RECQL4, NCOA2, PICALM, MAGIX, HGS, MBNL3, CACNA2D1, AGTR1,
HK1, UBE2S, KCNJ3, NFE2L2, CPNE7, TBCB, SSR2, PPFIBP1, HDHD5, VPS11, SLC26A4, EIF4H, SNU13, OR2B2, IFNA5, INCENP, SSRP1, RAD23A, RPS28, EIF3D, CXCL5, AP2M1, C1orf105, GLS, GMPS,
CXCL3, PPP6R3, SLITRK3, DNAJC1, FGF22, TSBP1, TAGLN, DYNC1I1, CTAG2, CTSL, RIC3, TUFM, THBD

Gene list: BRD-K88351048
